Gene set: CGAS
Species: Homo sapiens
Database: Harmonizome dataset CM4AI KOLF21J CRISPRi Gene Perturbation Atlas
Set type: gene perturbation
Association: gene-gene perturbation associations by differential expression of gene A following perturbation of gene B
Measurement: gene expression by RNA-seq

Increased expression (209):
TNR, BSPH1, WNT16, GABRG1, EPPIN, KPNA7, DYNAP, CPO, KCNJ13, ZIC4, SMIM22, WFDC8, FAM3D, MAGEB17, YIPF7, GYS2, TBX22, CNR2, KIF1C-AS1, CYLC1, GOLGA8K, CXorf58, TMEM176B, HCRTR1, IZUMO3,
RHD, MPP4, FAM167B, MYL1, HIC1, GYPB, LRRD1, MYO7B, CCR9, PDE6C, TCP11, ETV2, OSGIN1, CRH, C1orf141, ARSF, SLC4A1, FBLN7, BFSP2, MUSK, SLC30A4, IL2RA, LRG1, HSD3B2, ZNF560,
AVP, MRPL53, SIRPB1, CCNB3, OR51A7, FOLR1, HMGCLL1, SPATA25, MYL10, ZC3H11C, KRT86, TMIGD1, SAPCD1, STAT4, FYB1, CALHM5, TAFA3, CBY2, MYMK, SMIM35, LOC124903372, NOTCH2NLB, EXOC1L, FAM240C, LY6K,
FAM228A, F5, OR5P3, FER1L6, MTRF1L, SLC22A10, SLC22A11, H2BW1, PRKAG3, PTTG2, GGT5, NXPE1, CSNK2A2IP, HAPLN2, RNF113B, CHEK2, C7, FRK, PXDC1, SMIM32, LYZ, HPGDS, C2orf66, NOX1, GCOM1,
CPSF4L, DEFB107B, POF1B, GNA15, CCL27, IL1A, LMX1B, GNG8, ACSM1, ALOX15B, CHRM4, FKBP1C, APOC2, ENTPD8, PLA2G12B, HTR1B, ADGRD1, LRRC19, TEX12, ZCCHC12, KISS1, BCL2L15, TAT, QRFP, CYP2D6,
EFCC1, NT5C1A, PCDHGA7, SERPINB8, C2CD4D, MMP3, HES2, TMEM255A, NLRP6, NLRP3, ICAM2, GOLGA8O, DMRTB1, PADI4, AMPD1, TMEM52B, ITGAM, ARSH, CHST5, NR4A3, SLCO1C1, TEX29, SFTA2, ATP6V0D2, CIB4,
ANKRD2, SLC52A1, TMPRSS12, FGF10, DCAF8, PHKA2, GAD1, C8orf76, GSDMB, POLD2, SNX17, RAI14, STAT6, GDF15, C1QTNF1, CPZ, SPIDR, TRAF4, DHCR24, SLC30A9, NPIPB11, SSC5D, PCNX1, CXCL14, PARP15,
AMBP, TARDBP, MYBPHL, CELSR3, METTL18, SF3A2, GALNT18, ARMCX1, APOO, TMCO4, SARDH, COL16A1, STRADA, PRMT8, ZNF423, PLD3, COPRS, KCNIP1, POLR2H, GDF11, RESF1, SLC20A1, RGS7, TMEM9, LDB2,
ZDHHC21, AMPD2, SFMBT2, RIPOR3, ME2, SETD5, ZIC1, CRHR2, FAM110D

Decreased expression (116):
- RAB9B (RAB9B, member RAS oncogene family)
- MYL9 (myosin light chain 9)
- C1orf53 (chromosome 1 open reading frame 53)
- CBFA2T3 (CBFA2/RUNX1 partner transcriptional co-repressor 3)
- CFAP119 (cilia and flagella associated protein 119)
- HLA-DQB1 (major histocompatibility complex, class II, DQ beta 1)
- AP3S2 (adaptor related protein complex 3 subunit sigma 2)
- RXRB (retinoid X receptor beta)
- TUBGCP6 (tubulin gamma complex component 6)
- ANKRD12 (ankyrin repeat domain 12)
- ACADS (acyl-CoA dehydrogenase short chain)
- MVD (mevalonate diphosphate decarboxylase)
- DLEC1 (DLEC1 cilia and flagella associated protein)
- LBH (LBH regulator of Wnt signaling pathway)
- SLC67A1 (solute carrier family 67 member 1)
- SLC25A39 (solute carrier family 25 member 39)
- GPNMB (glycoprotein nmb)
- FRMPD2 (FERM and PDZ domain containing 2)
- CIMAP2 (ciliary microtubule associated protein 2)
- MOB3C (MOB kinase activator 3C)
- CLK4 (CDC like kinase 4)
- FAR1 (fatty acyl-CoA reductase 1)
- HCN2 (hyperpolarization activated cyclic nucleotide gated potassium and sodium channel 2)
- CXCL2 (C-X-C motif chemokine ligand 2)
- S1PR1 (sphingosine-1-phosphate receptor 1)
- THPO (thrombopoietin)
- SGK2 (serum/glucocorticoid regulated kinase 2)
- ISLR2 (immunoglobulin superfamily containing leucine rich repeat 2)
- FXYD3 (FXYD domain containing ion transport regulator 3)
- GPR78 (G protein-coupled receptor 78)
- OIT3 (oncoprotein induced transcript 3)
- B3GNT3 (UDP-GlcNAc:betaGal beta-1,3-N-acetylglucosaminyltransferase 3)
- BTC (betacellulin)
- C8orf74 (chromosome 8 open reading frame 74)
- LAMP5 (lysosome associated membrane protein 5)
- ESR1 (estrogen receptor 1)
- PNLIPRP2 (pancreatic lipase related protein 2 (gene/pseudogene))
- CLDN14 (claudin 14)
- CD52 (CD52 molecule)
- ST6GALNAC2 (ST6 N-acetylgalactosaminide alpha-2,6-sialyltransferase 2)
- EPHA10 (EPH receptor A10)
- MISP3 (MISP family member 3)
- MYLK4 (myosin light chain kinase family member 4)
- SCIN (scinderin)
- SPMIP8 (sperm microtubule inner protein 8)
- FSHR (follicle stimulating hormone receptor)
- ENDOU (endonuclease, poly(U) specific)
- PRCD (photoreceptor disc component)
- SPTBN5 (spectrin beta, non-erythrocytic 5)
- PRRT4 (proline rich transmembrane protein 4)
- GABRQ (gamma-aminobutyric acid type A receptor subunit theta)
- C2CD4C (C2 calcium dependent domain containing 4C)
- BAIAP3 (BAI1 associated protein 3)
- SOCS6 (suppressor of cytokine signaling 6)
- ZNF239 (zinc finger protein 239)
- WNT3 (Wnt family member 3)
- ZNF774 (zinc finger protein 774)
- COL8A1 (collagen type VIII alpha 1 chain)
- RDH11 (retinol dehydrogenase 11)
- RBM4B (RNA binding motif protein 4B)
- GLYATL1 (glycine-N-acyltransferase like 1)
- FBXW10B (F-box and WD repeat domain containing 10B)
- FUNDC1 (FUN14 domain containing 1)
- RNF19B (ring finger protein 19B)
- KSR1 (kinase suppressor of ras 1)
- ZC3H7A (zinc finger CCCH-type containing 7A)
- EPN2 (epsin 2)
- YIPF3 (Yip1 domain family member 3)
- BMP1 (bone morphogenetic protein 1)
- VWA5B1 (von Willebrand factor A domain containing 5B1)
- ART5 (ADP-ribosyltransferase 5)
- PPFIBP1 (PPFIB scaffold protein 1)
- PSMA2 (proteasome 20S subunit alpha 2)
- RPN1 (ribophorin I)
- AGFG2 (ArfGAP with FG repeats 2)
- SLC19A3 (solute carrier family 19 member 3)
- SMIM36 (small integral membrane protein 36)
- ANKRD42 (ankyrin repeat domain 42)
- WSCD2 (WSC domain sialate O sulfotransferase 2)
- SOX8 (SRY-box transcription factor 8)
- ANAPC5 (anaphase promoting complex subunit 5)
- LUC7L2 (LUC7 like 2, pre-mRNA splicing factor)
- SLC67A2 (solute carrier family 67 member 2)
- ZFC3H1 (zinc finger C3H1-type containing)
- NDUFS3 (NADH:ubiquinone oxidoreductase core subunit S3)
- B2M (beta-2-microglobulin)
- KIF9 (kinesin family member 9)
- TSLIG2 (tRNA splicing ligase complex subunit 2)
- RPL23A (ribosomal protein L23a)
- PTCH2 (patched 2)
- MARCKS (myristoylated alanine rich protein kinase C substrate)
- SOX10 (SRY-box transcription factor 10)
- HLA-DMB (major histocompatibility complex, class II, DM beta)
- SCN7A (sodium voltage-gated channel alpha subunit 7)
- TMEM185A (transmembrane protein 185A)
- PSMA4 (proteasome 20S subunit alpha 4)
- BANK1 (B cell scaffold protein with ankyrin repeats 1)
- KLHL8 (kelch like family member 8)
- MT1X (metallothionein 1X)
- ARHGEF33 (Rho guanine nucleotide exchange factor 33)
- NPM1 (nucleophosmin 1)
- RPL11 (ribosomal protein L11)
- SMDT1 (single-pass membrane protein with aspartate rich tail 1)
- AOAH (acyloxyacyl hydrolase)
- FLT4 (fms related receptor tyrosine kinase 4)
- ALG2 (ALG2 alpha-1,3/1,6-mannosyltransferase)
- SBK2 (SH3 domain binding kinase family member 2)
- PCDHA4 (protocadherin alpha 4)
- FAM78A (family with sequence similarity 78 member A)
- SH3RF2 (SH3 domain containing ring finger 2)
- SIRAL2 (SIR2 antiphage like 2)
- POU6F1 (POU class 6 homeobox 1)
- CGAS (cyclic GMP-AMP synthase)
- GUCD1 (guanylyl cyclase domain containing 1)
- SPA17 (sperm autoantigenic protein 17)
- L3MBTL1 (L3MBTL histone methyl-lysine binding protein 1)
